Organism: Homo sapiens
Source: Enrichr library LINCS L1000 Chem Pert
Set type: genes differentially expressed after treatment with a drug or compound
Resource: https://clue.io/

Up-regulated or higher (12):
- ALDH9A1 (aldehyde dehydrogenase 9 family member A1)
- APOC4 (apolipoprotein C4)
- BRCA2 (BRCA2 DNA repair associated)
- CAPG (capping actin protein, gelsolin like)
- CBX3 (chromobox 3)
- ENDOU (endonuclease, poly(U) specific)
- FAM184A (family with sequence similarity 184 member A)
- GPR137 (G protein-coupled receptor 137)
- HMOX1 (heme oxygenase 1)
- KCNK5 (potassium two pore domain channel subfamily K member 5)
- OXA1L (OXA1L mitochondrial inner membrane insertase)
- PROM1 (prominin 1)

Down-regulated or lower (34):
- ZP2 (zona pellucida glycoprotein 2)
- ZPBP (zona pellucida binding protein)
- PRKACA (protein kinase cAMP-activated catalytic subunit alpha)
- ZNHIT1 (zinc finger HIT-type containing 1)
- ZSCAN12 (zinc finger and SCAN domain containing 12)
- ATXN10 (ataxin 10)
- ZYX (zyxin)
- ARHGAP35 (Rho GTPase activating protein 35)
- ZNF839 (zinc finger protein 839)
- ZNF787 (zinc finger protein 787)
- ZNF84 (zinc finger protein 84)
- ZNF783 (zinc finger protein 783)
- ZNF79 (zinc finger protein 79)
- ZNHIT6 (zinc finger HIT-type containing 6)
- HESX1 (HESX homeobox 1)
- BLNK (B cell linker)
- BLOC1S1 (biogenesis of lysosomal organelles complex 1 subunit 1)
- ZNF93 (zinc finger protein 93)
- ERC2 (ELKS/RAB6-interacting/CAST family member 2)
- SLC22A1 (solute carrier family 22 member 1)
- ZNHIT2 (zinc finger HIT-type containing 2)
- ZNRF4 (zinc and ring finger 4)
- SLC3A2 (solute carrier family 3 member 2)
- IPO13 (importin 13)
- SSTR3 (somatostatin receptor 3)
- MRPS2 (mitochondrial ribosomal protein S2)
- PLXNA1 (plexin A1)
- ZZEF1 (zinc finger ZZ-type and EF-hand domain containing 1)
- ZNHIT3 (zinc finger HIT-type containing 3)
- PLP1 (proteolipid protein 1)
- ARID1A (AT-rich interaction domain 1A)
- ZSCAN16 (zinc finger and SCAN domain containing 16)
- ZRSR2 (zinc finger CCCH-type, RNA binding motif and serine/arginine rich 2)
- POLR1HASP (POLR1H antisense, pseudogene)

Gene set: CPC005 MCF7 6H-r 59-022-10.0
